# Clonazepam-2500 mg/kg in CMC-Rat-Liver-0.25d

Organism: Rattus norvegicus
Source: Enrichr library DrugMatrix
Set type: genes differentially expressed in rat or human cells and tissues after a compound
Resource: https://ntp.niehs.nih.gov/drugmatrix/

Up-regulated or higher (305):
Osbpl9 Gemin6 Rps20 Rps17 Tmem14c Cyp2c22 Marchf6 Rps3a Mat1a Timm8a1 Hadhb Timm13 Cyp3a18 Insig2 Ndufa10l1 Eif5 Ttc1 Chordc1 Ndufs2 Snx2 Vdac3 Hp Herpud1 Gadd45a Zfp189
Snrnp27 Rpl29 Bsg Cyp3a23-3a1 Exosc5 Prdx4 Tm4sf4 Slc37a4 Timm10 Selenow Ebpl Hspb8 Ctsl Atp6ap2 Acox2 Mtss1 Rack1 Trir Degs1 Ugt2b15 Tmem38b Cops9 Fkbp11 Atp1b1 Lamtor2
Rpl12 Mrpl27 HSD3B Selenof Rpl10 Hadh Proc Ahcy Rdh16 Fh Zfp260 Timm21 Mbl1 Psmd3 Dstn Cox7a2l Rps11 Mfsd2a Arl8b Apoe LOC679725 Dpyd Slc40a1 Skic8 Mtch2
Decr1 Cib1 Cmc1 Rps6 Bnip3l Msantd5 Tfrc Fbxw5 Clk3 Cox5a Cept1 Tbca Use1 Pcbp1 Park7 Serpina10 Rcl1 Kgd4 Eif2s1 Tmed9 Hprt1 Apcs Fmo3 Hacl1 Serpina3n
Akr7a3 C1h11orf98 Uqcrh Timm10b Sult2a1 Gckr Sult1b1 Sdhb Retreg1 Rnf7 Maob Glyatl2 Serp1 Snrpb Dusp11 Akr1c14 Mrpl15 Pgam1 Usp14 Mcee Oas1k Wbp1l Nnt Sec11c Ftcd
Cd302 Mrpl16 Msrb1 RGD1561181 Havcr1 Adi1 Fmo1 Sts UGT1A6 Nedd8 Wfdc2 Washc3 Hspa8 Sds Psmc4 Ppp1cb Mrps35 Slc38a2 Gsta3 Mrpl30 Pop5 Stat3 Azgp1 Myo1b Pon1
Mal2 Apoa1 Smim7 Nme2 Nr0b2 Psmd4 Auh C1galt1c1 Vps29 Sult1a1 Prodh1 Psmd6 Tmem205 Ptpn21 Cdc50a Atp5f1a Ndufb7 Rrbp1 Pgk1 Psmc1 Hikeshi C18h18orf32 Gck Canx Dpm2
Acaa2 Rps8 Ppcs Pdcd2 Scp2 Pttg1ip Klf15 Tsku Zfp354a Pfkfb1 Cyb5a Cycs Nqo1 Ethe1 Kdelr2 Rpl39 Sephs2 Psmb3 Spp2 Cpt2 Nr1i2 Pold4 Pnrc1 Cstb Pdcd6
Ndufb5 Hspe1 Grpel1 Psma1 Dohh Psmd13 Mrpl9 Chchd3 Acat1 Adora3 Stbd1 Srsf11 Manf Apoa2 Tsc22d3 Mterf4 RGD1564906 Cox7b Abcb11 Bola1 Med1 Smim26 Tfam Cd63 Rab5if
Psma6 Cops6 Sdf4 Aspg Mtx2 Gnmt Rpl10a Polg2 Vkorc1 Babam2 Guk1 Atp5mf Pxmp4 Sod1 Nipsnap1 Alas1 Sdf2l1 Ppp1r3c Emc3 Tubb4b Os9 Trappc13 Atp5mc1 Rsl1d1 Yipf1
Ppa1 Mrps23 Smim14 Bkgd Rps19 Ube2b Uqcrc2 Bag3 Hsd17b12 Ubl3 Uba2 Psma5 Manba Bri3 Psmb7 Mat2b Cyp7a1 Rnf5 Mrpl41 Tat Npm1 Mrpl18 Pnpla2 Psmc2 Tmed2
Cfap20 Srxn1 C5l1 Timm23 Ptcd3 Nudt4 Orm1 Uox Rpsa Mrpl28 Retsat Ndufa5 As3mt C1qc Nrbp2 Nupr1 Thap3 Rps15 Atp5f1d Churc1 Creld2 Sult1e1 Cyp2c6 Apoc1 Dnajc15
Ttc19 Esd Ran Cmbl Rpl32

Down-regulated or lower (295):
Abca8a, Abcc2, Abcc6, Abhd14b, Acadm, Acadvl, Acly, Acox1, Acp2, Acsl1, Acss2, Adh1c, Adipor2, Adtrp, Akap4, Akr1a1, Akr1d1, Alad, Alb, Aldh3a2, Amacr, Amfr, Ang, Ankrd13c, Anpep,
Aox1, Apoa5, Arap1, Arhgef19, Armcx2, Atp5mc3, Atp5pb, Avpr1a, Baat, Bach1, Banf1, Bzw1, C13h1orf115, C1s, C2, C3, C9, Ca3, Carhsp1, Cavin3, Cd1d1, Cd74, Cdh1, Cdip1, Cdo1,
Chdh, Cideb, Cldn3, Clpx, Clu, Comt, Copz1, Cp, Cpb2, Cpq, Cr1l, Crot, Crym, Csad, Csrp1, Ctdsp1, Cth, Ctsc, Cul3, Cxcl12, Cxxc5, Cyp1a2, Cyp2a2, Cyp2c11, Cyp2e1,
Cyp2f4, Cyp4f6, Cyp51, Dab2ip, Dapk1, Ddc, Ddx6, Depp1, Dgat2, Dhrs1, Dhrs3, Dlc1, Dus1l, Ebp, Echdc1, Echs1, Eci3, Eef1b2, Egfr, Ei24, Enpep, Enpp2, Enpp3, Ephx1, F10,
Fabp1, Fabp7, Fads1, Fads2, Fam120a, Fasn, Fcna, Fdft1, Fetub, Fgb, Fth1, Furin, G0s2, G6pc1, Gamt, Gbe1, Gc, Gdi2, Gjb1, Gk, Gldc, Glod5, Glul, Gne, Grhpr,
Gsap, Gspt1, Gsta2, Gstt3, Gucy1b2, Hao2, Helz2, Hmgcs1, Hnrnpk, Hnrnpm, Hrg, Hsd17b2, Hsd3b7, Id2, Il33, Inhbe, Irf2bpl, Isca2, Itih3, Itih4, Kank1, Kat2b, Kcna2, Khk, Pnp,
Klkb1, Kmo, Larp4b, Ldha, Ldhal1, Lgals8, Lipc, Lman1, LOC100910973, LOC120101643, Lypla1, Macrod1, Mag, Map2k5, Mdh2, Mgat3, Mgat4b, Mgst1, Mocs1, Mpc1, Mrps5, Msmo1, Mtarc2, Myh9, Ndufa3,
Nedd4, Net1, Nfe2l2, Nfib, Ninj1, Nipsnap3a, Nit1, Nit2, Nptxr, Nrep, Nsdhl, Nt5e, Oaf, Optn, Osgin1, Otc, P4hb, Pabir1, Pah, Pck1, Pdia5, Pecr, Perp, Pgap6, Pigr,
Pkdcc, Pklr, Plg, Plpp3, Pmvk, Pnpt1, Pon2, Popdc2, Ppdpf, Prkd3, Prodh2, Prph, Ptpa, Pts, Pyroxd2, Rad23b, Rarres2, Rbbp7, Rbp1, Rcbtb2, Rdh7, Reep6, Reln, RGD1309362, RGD1565157,
RGD1565889, Rida, Rmnd5a, Rnase4, Rnls, Rreb1, Sar1b, Sc5d, Scarb1, Sdc2, Selenop, Septin9, Serpina3c, Serpina3m, Serpind1, Serping1, Sert1, Shmt2, Slc10a1, Slc19a2, Slc22a18, Slc22a7, Slc25a10, Slc25a30, Slc38a3,
Slc6a18, Slco2b1, Slpi, Smagp, Smpd1, Snw1, Sparc, Spcs3, Sptbn1, Srd5a1, Srsf5, St3gal6, Stac3, Stard10, Stmp1, Suclg1, SULT1C1, Tacr1, Tars1, Tent2, Tgm2, Thada, Tm9sf2, Tmbim6, Tmed7,
Tmem150a, Tmem176a, Tmem256, Tmem97, Tprg1l, Tram1, Tsc22d1, Tst, Ttn, Txn1, Txnip, Ugdh, Ugp2, Upb1, Urah, Vtn, Wbp2, Xpo7, Zfp36l1, Znrf1
